# EY_1_005

Organism: Homo sapiens
Source: Harmonizome dataset LINCS L1000 CMAP Chemical Perturbation Consensus Signatures
Set type: small molecule perturbation
Association: gene-small molecule associations by differential expression of gene following small molecule perturbation
Measurement: gene expression by L1000 assay

Decreased expression (2):
- KDM3A (lysine demethylase 3A)
- SNAP25 (synaptosome associated protein 25)
